Organism: Homo sapiens
Source: Enrichr library LINCS L1000 Chem Pert
Set type: genes differentially expressed after treatment with a drug or compound
Resource: https://clue.io/

Up-regulated or higher (188):
EIF2D AKR7A2 PTK2B EXOG PNOC CACNA1D ADAM17 EPCAM PAGR1 TBC1D9 PMP22 ALDOB GNAI3 PLPBP CALU DPT CCNA1 ITGA8 EPHA3 LOXL2 MAP3K4 SPP1 GADD45A MACO1 DICER1
ACAA2 EMG1 DNMT3L TRAM1 TMEM97 CREBBP ALAS1 PTPRC EDDM3B HLA-DRA RASA1 CXCL5 AVP CEP85 EDEM2 ARF3 FAS CPNE6 NPAS2 CRH EPB41L1 ENPP1 HADHA BCL2 CACNB2
INHBE MELK LAMA3 AASS IL16 HTT CCNA2 CLEC16A FBL FSHB TMT1A TMEM230 COPZ1 GHR ARHGAP28 RARB ALMS1 NPBWR2 AURKA CHMP6 CFH FAM234B GOLGA1 ACRV1 DDB1
ACAT2 PRY CDC14B BRCA2 BMP15 SLC26A1 DHRS12 RFC5 LAMB4 NFIB CACNA1I HYMAI ATP5F1D CXCL3 DAG1 CACNG5 OPRM1 SLC17A7 ARHGAP6 ADH5 CCKBR APOE ANK1 RAB3GAP2 CALCRL
DTL MAP4K5 EPS8 APOL1 HTR3A ADRA1A ATP6V0E1 CD69 ANGPTL2 FOSL2 WWC2 C1QB APMAP PPP1R9A ELP3 FBXO5 FOXC2 ITGB3 SNHG20 COL1A1 CCDC144A LEPR DSG2 LHX3 AMDHD2
ASPH ANKRA2 DYRK1B DMTN RREB1 PRKCQ TCP11L1 CDKN2A CA12 CHRDL1 BEST2 OTUB1 DCTD HSPH1 ABCC8 SLC2A6 EDEM3 PVR HSP90B1 HNF4G VWA7 AKR1C3 NR2F6 CA5BP1 WASHC3
E2F3 APIP KHDRBS3 AKR1C2 NEU2 APLNR HS3ST1 GTF2E2 MRPL33 AKAP9 COL19A1 KIAA0319 DST GNB5 APLP1 LHX1 ZNF586 DDX52 ST3GAL6 EPS8L1 LAP3 ATRX FAM53C AOC3 BNC2
NOTCH1 ACAD8 PNLIPRP2 COL18A1 SRCAP PMPCA HOXB8 KAT7 ARHGEF18 B9D2 C2CD3 FOXG1 FBXO9

Down-regulated or lower (221):
HDLBP, ELAVL2, CDV3, PKLR, AGPAT5, AVPI1, LAGE3, IFI44L, DUSP4, CSNK1G1, SHB, SGF29, UBE3B, AGER, EPRS1, FHL1, CDC42EP2, IL1A, HR44, TUBB6, MYL9, TIMM17B, SRC, HAO1, SYNRG,
ACTL8, FGF18, BLK, BAD, BBIP1, OXCT1, KARS1, PDE4DIP, SNTB2, CRISP3, DNAJC24, CSPG5, FGFR2, CLSPN, GPR25, P2RY13, BCS1L, RAB11B, GPR161, NAV2, MNAT1, ACSBG1, GMDS, RBM48, DUX1,
FERMT2, THAP11, ACTL7B, FBXW4P1, CYB5B, COL5A1, CTSD, CYP2A7P1, TRAPPC6A, CDC42, KIFBP, ATP5MJ, CAPN1, CDC14A, BIN1, CES2, EIF3G, KCNK15, ARB2A, CACNG2, HILPDA, LILRB3, ADAMTS9, CAMK2G, SEC61A2,
CROCC, FBXL5, HSP90AA1, LSR, GK, FPGT, ARL4A, PCM1, FBN1, PCLAF, HNRNPL, AURKA, NUP93, ASB1, ASGR1, CDKL5, NUP210, DOK2, CYP1A1, APBB2, DIMT1, GYS1, HSD17B12, APOBEC1, CES3,
ZNF407, CASP6, AJAP1, ELMO1, GPATCH3, NIBAN1, IHH, AOX1, DCAKD, CCNH, GBX1, MICALL1, CD47, ARHGAP25, EIF1, ACVR1, CYP1A2, PLEKHH3, MOG, DUSP3, ACTB, SPTAN1, AMH, ADGRE5, TATDN2,
H3C8, ETHE1, CD84, ITIH4, EAF2, RFX5, APAF1, G6PC2, HOXD10, ADD3, PSME2, FTSJ1, ACTR5, STXBP1, ENC1, ANXA2P3, KCNJ14, GAPDH, ACSL5, BTN3A1, CLTB, TSR3, DMAC2L, SNCA, AK4,
CDHR1, SMNDC1, PAFAH1B1, PRP4K, YRDC, DAXX, CETN3, MFNG, YJU2, C2CD2, ANKRD36BP2, AKT1, UBE2L6, PGRMC1, ADAMTSL3, AMD1, TMEM242, HLA-DMA, FBXO11, DHTKD1, CRLF2, VPS72, JPT2, B3GALT1, CDHR5,
RBM6, STAT5B, ART3, FANCI, CLINT1, GLOD4, SLC25A46, GTF2A2, ATP2A3, EDA, EFCAB14, CALML3, FRZB, ME2, KCNJ13, DDX3X, EED, TRIB1, ZPBP, FBLN2, FOXD2, DLK2, CLIC3, DEGS1, GDI2,
CRIPT, ZMYM2, CNOT6, DBN1, ZC2HC1C, DENR, FXYD7, ZRSR2, CD44, CLCA1, POLR1HASP, LINC01565, DCAF7, TRPV6, H2AC8, URI1, EPB41L2, GAR1, RRP12, HCG4, LYRM1

Set: CPC006 VCAP 24H-vorinostat-11.1
